POLR3D
Homo sapiens, Harmonizome dataset CM4AI KOLF21J CRISPRi Gene Perturbation Atlas

polymerase (RNA) III (DNA directed) polypeptide D, 44kDa. This gene complements a temperature-sensitive mutant isolated from the BHK-21 Syrian hamster cell line. It leads to a block in progression through the G1 phase of the cell cycle at nonpermissive temperatures. [provided by RefSeq, Jul 2008] (NCBI Entrez Gene Database, 661)

Set type: gene perturbation
Association: gene-gene perturbation associations by differential expression of gene A following perturbation of gene B
Measurement: gene expression by RNA-seq

Increased expression (266):
APBB3, CHRNG, DXO, PIH1D2, GBGT1, DUSP4, IL17RC, MSS51, ZSCAN16, NME5, MAN2B2, OPLAH, TAC1, AMOT, GRIK3, TINAGL1, ADGRD1, TMEM278, LRRC8C-DT, PSMB8, TAP1, SOX21, GGTA1, ZNF2, GARIN2,
TMEM154, CRYAB, ALK, MUC1, MAGEA2, FER1L6, GJA9, KHNYN, PRICKLE3, MOGAT3, CYTIP, SCGN, NIPSNAP3B, LHCGR, SELPLG, INHBE, ADAM32, IGFL4, HRH3, ZNF461, BRINP2, RASSF5, SFTPD, B3GALT2, MFSD6,
SHISA7, RGPD6, RGPD1, TMEM151A, CHL1, PHYHIPL, TMEM200C, SLC5A10, H2BC10, ZNF469, TNNT2, SERPINE1, NCF2, PPP1R1B, IQCJ, CPT1B, ACCS, PDE7B, ADAM33, TCL1B, CRYL1, ADH6, TNFRSF1B, ZNF70, LRRC75B,
CAPN9, RIPK4, ELOVL2, PKD2L2, CEACAM1, SLC2A5, GIPR, COMMD3, ZNF600, ELAPOR1, PNMA8B, PHETA1, AGA-DT, C19orf85, H3-7, FYB2, H4C6, CFAP73, CFAP100, CFAP210, MARCHF10, SPACA9, SHISAL1, ACTL6B, MYL10,
NPNT, GAS1, GAPDHS, FAM43A, ZBTB16, APC2, GGT1, PCDHA6, TM6SF2, TMEM229B, FAM153A, SLC45A3, PRRT1, GLIPR1L1, SPATA20, BCO2, SLC22A1, MLANA, SOAT1, BEST4, ARHGAP15, SRPX, PGA5, C2, GTSF1,
KLHL34, LGALS4, IFIH1, SV2C, PABPC4L, WFDC3, ADAM8, CALHM2, ARG1, SLC12A4, PSKH2, GABRR3, CCDC27, EMP3, CRHR2, LCNL1, DNAH12, PRSS55, HSPB8, FUZ, NGFR, PAG1, ZHX1, NPIPB15, EBF1,
ABCG2, SRRM5, RFX4, EDN2, CCDC184, CCDC181, SCUBE2, CA5A, C4orf36, SLC25A34, NOTCH4, INMT, BCL3, BHMT, PDE11A, GOLGA8N, LY6G6C, SIDT1, ZNF750, EPHA3, COMP, SSC5D, CCDC73, CER1, SFRP4,
FBXO43, PROK2, SLC31A2, SVOP, ANKMY1, MESP2, BBOX1, ITGAL, TPTE2, SHBG, ZFP36, PYGM, DENND6B, INPP5J, CYSRT1, DNAJB7, IL23A, TMEM213, MYOZ2, CD33, CD37, APOA1, ZNF619, KRTAP13-4, NLRP1,
RHOJ, C2CD2L, RNASE1, SGCG, RTP1, NPB, CSF3R, SLC10A4, RAB3IL1, CD82, ITIH6, CD8B, RPS6KL1, MAPK8IP2, TEX38, IER5L, CSE1L, SPON1, MYRIP, PI4K2A, H3C6, CLDND1, BMPR1A, PSAT1, ANKS1A,
THBS2, CFAP300, ZNHIT2, C6orf47, ZNF7, EML3, SSTR2, MSANTD3, TFAP2C, MMP9, PKIB, CYB5B, FOXO3, PFAS, RTRAF, ZNF213, SERPINE3, MGAT3, APBA1, GPATCH11, ACOT2, UTF1, PNMA8A, AGAP5, MSRB3,
DNAJC27, RHBDL2, DUSP2, PYM1, ATF1, MCC, PSMC2, DRAXIN, GRM7, GRIN2A, SERPINB1, PRPF4, CCT2, MDH2, MAPK13, DCDC2C

Decreased expression (122):
RNF19B, MET, STMN3, RIT2, PDCL, DONSON, NOTCH2NLC, ACP5, ZNF26, KCTD11, IRF2BP1, PRSS53, SNX21, COG1, PABPC1L2B, AHSP, LAG3, PAPPA2, CFAP70, GTF2IRD2B, ATG2A, LCMT2, MYOM1, ZNF646, SYCE2,
TXK, EFHC2, SLC49A3, ADGRD2, GCK, ZNF528, LMTK1, ADORA2B, GARIN5A, ACTN2, PAFAH2, TBC1D10A, CCDC74B, CLIC6, ZNF296, INPP1, SATL1, PLA2G6, TMEM114, KIFC3, CTU2, TMEM182, ZGRF1, PRKACA, TRHDE,
SGTB, CSF2RA, ANKRD49, LZTR1, SMAD7, TRIM36, ZNF75D, EID2B, ANLN, MBNL2, DPF1, POFUT4, MTUS1, SMAGP, HEXA, KCNIP1, RAD9A, CALCOCO1, ADSS2, UMPS, SRR, ZNF875, LRRC57, MICAL1, SARM1,
HYLS1, HEY2, FAHD1, TNFRSF1A, GOLM2, C17orf75, CHST4, TRIM62, PKD1L2, METTL8, ALDH9A1, EIF2B1, CPNE1, PRKAG2, DLGAP3, GALNT3, PKP2, CLDN7, MPV17L, LPL, ZFYVE16, CHRAC1, ARRB1, INO80D, PPP6R2,
CENPK, CELF5, GNAL, FTSJ1, FBXL17, BRPF1, STX1B, LDHA, ZFYVE27, TATDN3, C2orf76, GARNL3, PPIC, MRPL28, CUL4A, SETD2, EMC2, PRICKLE2, SERP1, GGNBP2, PML, NOTCH3
